Organism: Homo sapiens
Source: CM4AI KOLF21J CRISPRi Gene Perturbation Atlas, Harmonizome

Up-regulated genes (252):
SMIM17 CSF3R EVPLL TGM6 CACNA2D4 HTR6 HEPHL1 KLK4 PTGES3L KCNJ15 NMUR2 MC5R SPATA22 CD93 CD86 C3AR1 MUC1 KLHL27 NIT2 SCN2B PROSER2 HES7 TBC1D21 ZNF436 TMIGD3
DUSP28 KAZALD1 ABCC9 UBE2QL1 OOSP1 CRHR1 PCDHGB3 MBD6 TRHR OLFML1 ABCC11 NLRP14 SMCO1 TAFA3 LTF CNTF CYP2A13 ETV7 YY2 FUT5 SLC6A3 KCTD20 KLHL10 OXER1 CFAP126
SF3B3 RPSA2 GFY HYPK GCKR EGFLAM SNTN SETDB1 ALDH3B1 C3orf22 GBX2 IL17REL KCNE1 TINCR PCDHGA4 CPHXL SDR42E2 CSAG1 CXCR5 VNN2 ZNF253 PSMA8 C11orf42 TEKT5 AVEN
SOAT2 SEMA3G MAP3K7 TBXA2R EVI2A GNPAT WDR93 SLC5A8 UBXN2A ZNF597 CARD9 ITGAM C2orf78 SLC1A7 SLC6A17 MAPRE3 B3GNT9 CYP2C9 CCNP MAGEA4 DDX60 QRFP CXorf58 GSTT2 EFNB3
FNDC9 CFAP184 CENPL NPPC COCH EMILIN1 ORM1 CLEC10A HSPA12B PRH2 H3C7 EML6 NPY1R SLC35C1 CIMAP2 SPATA9 NCEH1 HSPA12A GOLGA7B PXDC1 OR2F1 LRRC36 TMA7B OXGR1 SLC25A45
RHCG ARSI PRRC2B CYP4A11 MYH8 PLXDC2 KCNN4 CTSD RSPH1 TTC1 TRAM1L1 CHI3L2 CCDC78 AFF3 SMIM41 PCDHGB4 RGL4 WDCP DLL3 ST6GALNAC5 DDC GGN SPDYE4 PPP1R27 DNAH9
NKX3-1 IKZF3 RAD51AP2 ERFE C7orf33 ATP2A3 FSHR CLDN5 SLC2A7 S100A5 TTC16 IZUMO3 PLA2G12A ALPG GOLGA8N MAMDC2 NIBAN1 XPNPEP2 OSTN BLTP3B CLIP4 OR56B1 BAAT TBX10 CD38
ENDOU VN1R2 POU1F1 CD300LF TUBB1 LTBP2 ACADL HTR3A HK3 MAB21L3 CFAP298 ARF5 ZNF879 ETV3L SLC26A1 ESR1 DND1 SLA2 TMEM121 NT5DC4 RNASE9 PGA4 PRSS50 FANCI FTSJ3
GJA5 RTN3 TMEM45B CWC22 NUTM1 ACSM1 SLC2A4 C3orf85 TAS2R10 SLC12A8 MRTFB AANAT XCL1 LCN10 PRICKLE4 GYPE MTTP ULBP3 CYSRT1 NIF3L1 PPL FOXA2 CRHBP SFN PLK5
CEP295NL PRSS56 CIT LGI1 ADTRP FER1L6 BTLA PRKACG SCN3A FXYD3 TMTC2 ERCC6L LGALS9 PRIMPOL ADAM18 CBLIF HLA-DQB1 ADGRE3 ARL2 BARX2 ADH6 ABCA4 REN FBXW10 HSPG2
SERTAD1 HAS1

Silenced gene: SLC6A9
